Organism: Homo sapiens
Source: Harmonizome dataset NIBR DRUG-seq U2OS MoA Box Gene Expression Profiles
Set type: drug perturbation
Association: gene-drug perturbation associations by differential expression of gene following drug perturbation
Measurement: gene expression by RNA-seq

Increased expression (1):
- RPS14 (ribosomal protein S14)

Gene set: AC-17-PI61_1uM
Dose=1uM, Papaverine, Phosphodiesterase PDE10A Inhibitors targeting PDE4C, PDE10A, ENPP6 (Novartis, 4680)
Link: https://pubchem.ncbi.nlm.nih.gov/compound/4680
